Silenced gene: DIMT1
Species: Homo sapiens
Database: CM4AI KOLF21J CRISPRi Gene Perturbation Atlas, Harmonizome

Up-regulated genes (295):
ABHD1, ABHD15, ABRAXAS2, ACKR4, ACSM1, ADGRD2, AKR1D1, ALDOB, ALOX5AP, ALS2, AMDHD1, ANGPTL5, ANKRD36C, ANPEP, AOC3, ARHGAP20, ARMC5, ART3, ART4, ASB18, ATF2, ATP2B2, BDH2, BEST2, BHLHA15,
BRICD5, BTLA, C1orf202, C5orf47, CABCOCO1, CALCR, CAPN14, CBLN1, CCDC142, CCDC170, CCDC177, CCSAP, CD48, CD79A, CDH10, CDKL4, CFAP276, CHST1, CIROZ, CLCNKA, CLIC5, COA6, COL8A2, CPOX, CSF1,
CTDSPL, CTRL, CYP2U1, DBF4, DCAKD, DCLK2, DDX4, DENND2B, DNAJB7, DOCK2, DRP2, DUSP10, EFNA3, EPX, FAM131C, FAM9B, FERMT3, FES, FFAR4, FGF20, FIGLA, FKBP6, FMO1, FMO2, FRMD5,
FZD9, GALR3, GBX1, GC, GDF10, GFI1B, GHRL, GJA9, GMCL2, GOLGA6B, GOLGA6D, GOLGA6L7, GOLGA8H, GPAA1, GPER1, GPR55, GPRASP3, GPX2, GREM1, GRHL1, GTF2H1, GUCY2C, GYPE, H1-6, H3-7,
HASPIN, HBZ, HID1, HLA-DPA1, HSD11B1, ICAM1, IDI2, IFNAR2, IFT74, IGF1, IGSF3, IL16, INO80D, IRF4, ISLR2, JAK2, JSRP1, KBTBD12, KCNA7, KCNAB3, KCNE1, KCNJ13, KCNK13, KCNK9, KCTD1,
KLK7, KLLN, LAMA4, LDB2, LGR6, LHX6, LMO1, LMOD3, LOXL4, LPXN, LRG1, LRRC63, LRRC66, MAP4K3, MAPK6, MAPK8IP2, MB21D2, MBD3, MCHR1, MESP1, MNAT1, MOB3C, MOG, MOGAT3, MPZL2,
MROH6, MRPL2, MS4A13, MYH1, MYL11, MYO1H, NAT2, NBPF8, NEURL2, NFAM1, NKIRAS1, NKPD1, NOD2, NOP56, NOXO1, NPPC, NSF, NSG2, NWD1, NYX, OAZ3, OLAH, ORAI1, OTULINL, PABPC1L2A,
PADI4, PAGE4, PAOX, PARP3, PBX2, PCDH19, PCDHA3, PCDHGB1, PCDHGC4, PDE6A, PEAR1, PES1, PF4V1, PFN4, PHF5A, PHF8, PIH1D2, PINK1, PLAAT4, PLCD1, PLEKHG2, PLXDC1, POLR3G, PPIC, PPP1R9B,
PRM1, PRSS35, PRSS36, PTPN7, QRSL1, RAC2, RAD9B, RAPGEF5, RASA4, REXO2, RGPD5, RGS11, RHOV, RINL, RIPOR1, RP1, RSPH14, RTP1, RUNDC3A, S100A16, SAXO6, SEMA3C, SEMA5A, SENP6, SERPINB2,
SERPINB8, SERPINI2, SFN, SFRP4, SFTA2, SH2D1B, SHE, SKIC3, SLA, SLAMF1, SLC24A4, SLC27A2, SLC28A1, SLC28A2, SLC2A4, SLC4A2, SLC4A9, SLC5A1, SLFN5, SLX1A, SNTN, SPDEF, SPHK1, SPMIP2, STC2,
STMN2, SULT1C4, SV2C, SYNDIG1L, TAC1, TAF1B, TAMALIN, TAT, TBC1D28, TBC1D9, TBX10, TECTA, TF, TFCP2L1, TGM1, THNSL2, THPO, TIGD6, TLCD2, TLR2, TMEM106C, TMEM150B, TMPRSS13, TNC, TOR1AIP2,
TP53AIP1, TRHR, TRIM10, TTLL9, TUBA8, UGT1A8, UNC13D, UPP2, USP16, USP37, VASH1, VWA3A, WDR93, ZBTB45, ZCCHC2, ZFP37, ZNF285, ZNF491, ZNF597, ZNF683
